GSE213588 8 V 12 TRAMETINIB HUMAN
Homo sapiens, Enrichr library RummaGEO DrugPerturbations 2025

Study: GSE213588
Set type: genes differentially expressed after treatment with a drug or compound
Resource: https://rummageo.com/

Up-regulated or higher (1406):
CRELD1, ADPRM, EEF1AKMT3, ILKAP, ARAP3, DECR2, FNTA, PPP3CC, STAT2, SLC4A3, USP40, PLEC, IRAK4, NVL, CCNDBP1, HPS3, NPIPB12, STYXL1, ZNF277, CYB5D2, KIF16B, CD200R1, PNRC1, ZNF197, BAZ2B,
TESK2, SPMIP4, MTMR10, ZNF410, YDJC, ACD, SELENOH, EIF2A, FUOM, BRD1, MACO1, SF3B1, SDAD1, PRPF6, PCSK7, YY1AP1, XYLB, ICE2, WDR83, ORAI3, GPR75-ASB3, BLTP3B, CUL9, CFLAR, PPP4R1,
DDIT3, HBP1, MTHFD1L, ST8SIA6, WASHC2A, AP4E1, FLOT1, DENND5A, ATP2C1, DACT1, TBC1D12, ZNF260, KDM5B, MAP3K5, ZNF213, HOMER2, DCAF4L1, KIF3C, AGO4, WASHC4, RRAGB, SMOX, GFRA1, SNX33, TMED7-TICAM2,
ARAP2, PRKD2, NOP53, NOA1, WARS1, KIF7, BTBD1, ZNF496, FGD4, AGAP4, RASSF1, ZNF23, GNPAT, SWT1, WWP2, ZCCHC2, KREMEN1, KDSR, ZKSCAN3, ICE1, MCM9, CRCP, VPS39, AQR, FBF1,
BAZ2A, TMEM131, PDPR, TBC1D32, HNRNPLL, HINFP, TUT7, SEMA3C, USP6NL, INVS, SMIM29, SNX14, JMY, APLF, VILL, SEC61A2, R3HDM4, RMND1, FES, SOS2, CFAP20DC, SLU7, ULK2, PIK3C3, BMP1,
ZMYM4, MORC3, SBF2, HSPBAP1, AKAP3, TNK2, PNKD, XPO4, PAPSS1, SEC24B, SLC38A7, DYM, HDAC5, PRPF3, DPP8, DMXL2, TMBIM1, ERCC5, BMPR1B, NLRP1, TWNK, CCNL1, MTMR14, NCOR1, PNPLA6,
SETDB1, YARS1, KCTD2, ZC3H7A, SF3B3, FLOT2, HERC4, RANBP10, SLC39A10, SLC7A6OS, DNAI4, USP15, GPR158, ZNF335, L1CAM, TBC1D3D, TRIM33, SLC15A4, PNPLA3, SLC1A4, VPS33B, STON1, EVA1C, KCNJ14, NFRKB,
OTUD7A, ZFAT, WDR35, TMEM8B, ALDH3B1, TAF1D, MSN, RAD50, ZNF577, ATG12, HECA, GON4L, C1QTNF3, RAB3GAP2, CD109, WASHC2C, CFAP69, DRC4, FSD1L, RHD, HMGXB3, BLOC1S3, EVC2, IGHMBP2, BOD1L1,
SELPLG, RPL12, CEP164, SH3TC1, STARD13, PABPC4, GSAP, ST3GAL1, UNC119B, SPAG9, WDR55, EYA3, PLXNB2, PRPF39, PARD3, GCC2, EML2, AHRR, ALKBH1, TBCE, GPATCH8, EIF3F, PLXND1, DDX60, MINDY3,
MAN2A1, FAM86B1, PITPNM1, GORASP1, DSCAM, RAB5A, STAT5B, PCK2, P4HA3, TTC38, BCAS3, PMS2, CRAMP1, PRKRIP1, PTGR2, ZNF638, PLA2R1, MAP2K5, DNAJC7, DALRD3, UIMC1, KLF3, RNF31, HELZ2, ALPK1,
HFM1, CASP9, PRPF38B, PPP1R15A, CSGALNACT2, TRIM4, POLGARF, MYOF, NR4A2, ERMARD, GPHN, BTBD8, FBXW5, TIAM2, YEATS2, KMT2E, AP5Z1, DXO, RAP1GDS1, AP5B1, HELQ, DCAF1, ANKS3, SEZ6L2, CFAP44,
IFRD1, ZNF75A, ANKHD1-EIF4EBP3, MBTD1, FBXO32, ARHGAP23, ACOT8, BICRA, MRPS27, TMEM62, ZNF510, KDM5A, HOXD1, BBC3, WNT9A, MYADM, IMPACT, PANK2, RBM5, SIK2, CDH26, FOSL2, RABGGTB, AVL9, VPS11,
MAN2B2, USP25, KIAA0753, CTBS, COG3, ITPKC, SERPINE2, TRAF1, ZBTB11, RHOB, PDPK1, SH3YL1, FNBP1L, DUSP10, SOX8, CDK5RAP2, EZR, CHKA, CLASRP, MIMS2, NEK8, ABCA5, CDKN2A, FOS, ST6GALNAC2,
MAF, HLA-E, FARP2, USP48, ZFPM1, SIAE, ODR4, ZFAND2A, DLST, TTC17, SERINC1, PTEN, BBS2, CRBN, XPNPEP3, PTPRCAP, PCOLCE, SLC12A4, ARRDC2, TRIP4, LRRC75B, C11orf96, VIRMA, SNX9, JMJD6,
PYROXD1, ARHGAP11B, KYAT3, ARID4B, RARS2, NOM1, ATP9B, DAGLB, SHISA5, TECPR1, TBC1D5, EEF1A2, KDM6A, NBR1, CRTC3, AP1G2, HSD17B11, MED12, PDK4, PTPRS, AATF, ESCO1, RBM39, DTD1, CEP135,
TBC1D19, AARS2, HERC5, ZNF615, SMCHD1, LONRF1, AMMECR1L, ZNF16, DCAKD, THSD1, AP3B1, TMEM183A, FLRT1, SACK1G, ST6GALNAC6, WNT2B, FAM110A, PLPP4, GPRC5A, THNSL2, S100A2, COQ8B, CEP290, MCTP2, DHDDS,
MTMR11, FAM151B, TNKS, MYT1, AKAP10, GLMN, HSPA1A, FGGY, NEK9, SRSF11, TCP11L2, KLHL35, PPP6R3, EIF3D, REPS1, PTK6, HSCB, SRSF3, SMPD2, XRN2, FRMD8, NLE1, SNRNP48, ZNFX1, KLF6,
RNF149, KLF7, ZCWPW1, CPT1B, EGR3, ZNF317, HIPK3, MRRF, FAM24B, NOTCH2NLC, SELENOO, FBXL20, COQ8A, SESTD1, NATD1, C16orf90, MLH1, ZNF816, TTC21A, PRICKLE1, ZSCAN32, LIAS, YPEL2, PARG, SYNC,
DIS3, SPSB2, THG1L, ADGRG3, NBPF12, LATS2, KDM4C, NOP14, TMEM260, MAPKAPK5, DCAF17, SOX6, EXTL1, GMIP, COX19, BSN, THBD, LPCAT2, ATF4, UBR1, KDM3A, RSPH3, BRF2, NFKBIL1, GAD1,
CYB561D1, SLC3A2, PITRM1, MYSM1, ZNF610, NPIPB4, RNF10, CEP250, SRGAP2, R3HCC1L, RASAL2, RFTN1, TYW1B, ABTB1, HECW1, COX18, USP36, YOD1, PCID2, PFKFB4, PCM1, TDRD3, CYTH3, BMF, TBL2,
ATAD3B, TASP1, DNAAF9, ARID4A, ISG20, INO80, ATP8B2, RABGAP1, BTG1, EMP1, UBXN2B, RB1CC1, LYG1, DUSP28, C8orf33, DOCK5, QRICH2, ZSWIM6, IL6ST, KIF13B, TATDN1, MAP3K14, RETREG3, AMZ1, RNF14,
YTHDC2, C2CD3, ZNF761, MYNN, PTCD1, FAM149B1, WRN, ZFP41, FLACC1, NOMO3, ACP6, TRMT10B, ELOF1, TMEM131L, MANBA, NDUFAF6, TOR4A, GLYCTK, RHBDD3, CYP20A1, DNAJB9, PHF11, DNASE1, ZNF282, CLASP1,
TCFL5, TEP1, PIGO, SH3BP5L, TBC1D2, UBAP2, CEP95, FAM53B, LRIG2, MAN2B1, GORAB, SERPINA2, ASXL1, VAPB, KANSL3, POMZP3, DND1, TEX10, FBXO41, ADCY2, TBC1D3L, IBTK, CD55, FNBP4, FXR1,
TXNRD3, STN1, GAB2, WHAMM, ZC3H4, CELSR3, NGLY1, POFUT2, DPH5, RTCA, CCDC91, UBE2Q2, GUSB, P2RX7, SUPT20H, KIAA1614, CLDN15, NAXD, SLC23A1, PPP3R2, ERN1, ZNF223, DOCK6, PHLDA1, RPAP1,
TRPM1, NKAPD1, RRN3, INPP4B, ATF3, DHX58, SMG6, AMOTL2, MERTK, GTF2H1, RPS27, MTO1, EFNA1, UBXN1, PCNX2, DIS3L2, HAGHL, TNPO3, TMEM234, KAZALD1, ERBB2, MC1R, LONRF3, HIBADH, BRIP1,
EVC, DUSP12, PLXNA3, DENND4C, MST1R, TOE1, HELZ, ABCB5, KRTAP11-1, SH3RF1, COG2, SALL1, CEP295, ANKRD26, PDCD11, HEBP2, SMARCAD1, PRRC2B, SETBP1, NSMF, SLC24A1, NBPF10, PPP1R21, HFE, BTN2A1,
BCAR3, HEATR5B, SASH1, ZNF608, MTHFR, LRSAM1, NDRG1, ARID1B, PRX, USP4, CEP63, NAF1, DYRK1B, VWA8, SELENOS, UNC45A, SURF1, BAG1, USP35, STAMBP, HNRNPL, TYW5, TUBG2, PSEN1, CUL7,
EMILIN1, RNF103, ERCC6, RUFY2, DCLRE1C, PROSER2, DNAJB2, RNF217, RNF13, ZNG1B, PLD2, EGR1, MMAB, NF1, SCAPER, ASAP3, ATIC, ST7L, BAIAP2L1, TPP2, DOP1B, KLF4, ATG2B, DEDD2, CAMKK1,
SRSF2, PLEKHM1, LYPD1, CD44, SLC35B3, ZSCAN2, P2RX4, INTS2, GREB1, IKBKB, GPCPD1, SPDYE18, NOP58, IGBP1, NPHP3, KDM7A, EN2, EEF2, DDX39A, SACK1H, ARMH3, LRRC37A2, DRP2, DNAJB6, TOGARAM1,
AGO3, CDKN2B, TSC1, SEMA4F, MAFF, DHX35, ATP13A1, TRIM47, EGR2, HDAC11, SERPINB2, ZNF160, FOXO1, PLOD3, HRAS, MTMR3, INPP5B, NPIPB3, ZNF333, CES2, C19orf25, TAF1B, MTARC2, CLHC1, ADGRE5,
SENP6, ZSCAN20, VEGFD, NPEPPS, RWDD2B, VIPAS39, SLC27A1, CERT1, DHX9, ZNF276, DCLK2, THUMPD2, DIO2, KCTD18, PPP1R12B, PIWIL4, HDAC9, IQCB1, PHRF1, OCA2, RMP64, PPM1M, ZNF383, HERPUD1, MAB21L3,
HNRNPH3, JAK2, PARP3, STK10, SORBS3, BACH2, PITPNM2, SRSF4, NOB1, EAPP, SETD4, BRD2, TTC12, AMDHD1, PAPOLG, CNTNAP4, ETHE1, MTG2, USP8, ATF7IP2, RICTOR, ZNF205, NAIP, CHD3, CHST3,
EFL1, ENO3, FLNA, MATR3, TICAM1, PTPN21, UCN2, BRAF, EIF5, TTC7A, APPBP2, TOP3A, ATP5F1D, CHKB, UBE4B, PEX16, TRA2A, CERS6, PHLPP1, XKR6, RUNX3, TMEM128, EIF3A, EIF1, THRAP3,
NUP88, CDC16, RPS6KB1, TRAPPC11, EMILIN2, ALDH6A1, ESS2, ANKRD28, TBC1D22B, LETMD1, ASAP2, BFAR, TMEM87A, CHD6, AFF4, RNASEH2A, LRCH1, OGA, COQ6, TRMT44, ANTXR1, ANKMY2, RGPD1, VPS51, PCYT1A,
ATXN2, NPC1, MYPN, HELB, MED15, NR1H2, AFG2B, BBS1, MORC1, MAU2, ELP2, EMC9, SLC22A17, DMTF1, LONP1, LAMA5, CPEB2, NOL8, PTCD2, KDM2A, MRM1, XPC, SLC43A1, ARHGAP24, C10orf90,
NEMF, CDK19, SRSF6, CCDC93, PELI2, SYNJ2, THBS3, GGT7, ZMYM5, ABHD14B, ZNF446, GLUL, AKAP8, SYNGAP1, STK16, NBPF15, PEX7, ARHGAP10, REXO5, POLD4, RAB3GAP1, PRKG1, WDPCP, SLC9A8, BBS4,
TEKT4, SARNP, REV1, FURIN, FAM193A, PAN3, LEMD2, C1orf162, HNRNPDL, EIF4B, ZNF185, CDH19, EFEMP2, INTS4, LNX1, DHX34, TAS1R3, MIA, CLTCL1, AHI1, TAF4B, BMAL1, SLC25A26, FOXO3, DDI2,
NR1D1, POMT1, PPFIA1, MYH15, TLE3, UBALD2, CNPY3, RHBDD2, NKTR, CXorf38, CYGB, CLCN6, TTLL10, ACACB, MYH10, CSNK2A2, TBC1D15, SLC36A4, AIFM3, CEP162, ACVR2B, PLAA, CTSA, NIT1, CEP295NL,
XRN1, CCNB1IP1, NEK3, GTPBP1, GTF3C3, PPIP5K1, EIF3L, TRIT1, JADE2, AP3S2, OVGP1, PPP2R5A, MLLT10, KLHL21, USP24, CTDSP2, S100A13, PRMT9, ZNF581, RUSF1, GPR176, MYG1, MICA, TRPC1, AGA,
MAN2A2, PRKAB1, LBHD1, INPP5K, CYP2R1, DUSP4, UEVLD, AMBRA1, PHF3, HPS1, INHBA, DICER1, DAB2, NBPF3, ITGA3, OXSR1, DNAJC25, UGGT2, PGAP1, RABGEF1, MMS19, ADSS1, LRRC37A3, ATOSA, PDRG1,
RIN2, BFSP1, ERAP2, UPF1, SUGP1, NBAS, BCLAF1, GADD45B, SIPA1L2, CSNK1D, ACAD11, POLR3D, SMURF1, SSH3, CASKIN2, NEK10, TBX19, ZNF497, ZFR, CRNKL1, TCTA, TOP3B, SEC63, IPO5, PAX3,
CCNT1, RCOR3, TRPM4, MSRB2, TAPBPL, KLF9, MYO16, MDGA1, GPR108, CNST, C19orf44, DPY19L3, FAM186B, DNASE1L1, ZNF177, HPS5, ARB2A, GDAP1, TRIM63, NAPSA, TLE1, ZZEF1, N4BP3, CACNB1, AK8,
NBPF8, SRRM1, NARS2, EIF2B2, CEP112, CSPG5, GFUS, MTRF1L, FCHO2, CEP83, CNTRL, MDGA2, FZD7, ZNF517, CYB5R1, BCKDHA, GRN, HUS1, LRCH3, ZNF274, BECN1, ATG14, FAXDC2, KMT2B, IL17RA,
CEMIP, KLF2, GHDC, GRIK5, ZFYVE1, ELL, YPEL5, KANSL2, SP100, SLC25A45, DLG5, RENBP, RNF123, ATAD2B, CDC42BPB, ARHGEF2, CYP1B1, LUC7L, PLEKHM2, FCSK, TXNDC11, TOMM34, RABGAP1L, GCN1, CNIH3,
ZNF490, HEXA, ABCC4, LRRC70, FSTL5, LMNB2, ITCH, NPIPB5, CREB3L4, TBC1D2B, NPIPA2, NT5C2, FAM13B, SLC6A6, SFSWAP, PHC3, RRP12, IVD, MYCBP2, MPP3, MTCL1, ULK4, ACTN2, ZNF888, SPG11,
GATAD1, THADA, DDX19B, ANKMY1, ZNF341, UBR2, SKIL, AZIN2, SZT2, ARHGAP31, CPNE1, SRGAP2B, VPS50, ZSCAN23, DCUN1D2, ZSWIM8, CA8, ARHGEF28, TMEM117, ZSWIM4, QRFP, CABLES1, PPP1R13L, ZCCHC8, CDKN2AIP,
TXNRD1, PCMTD1, UHRF2, OCLN, VPS13B, RUFY1, ARFGAP2, MAGI2, BROX, SVIL, KMT5B, PTBP2, ATRIP, ING5, PCNT, EIF4A2, ABCA1, HGH1, FBXO38, TRNAU1AP, KPNA1, SMG7, CAPN14, CSPP1, ZNF236,
FOXC2, SLC22A15, STOML1, SLC6A15, NOXA1, UTY, SLC25A48, PTPN13, OAS2, PLXNB1, ZNF473, PRKD1, TSC22D3, ZNF76, INTS8, IRS2, HR, WDR49, GANC, ACAA1, EPC2, ADAMTSL5, PARP6, UBN1, AMFR,
ATRN, DRG2, SLC38A2, PRKD3, TMEM268, ARMC7, MUC5B, IVNS1ABP, ANKRD23, TRAPPC8, RPL10A, TARS3, SLTM, ATP5MF-PTCD1, RAB4A, MIF4GD, UTP14A, UPP1, ANKLE2, DLG1, TMEM222, ZC3H6, IPO8, ANKRD10, RGPD2,
GARRE1, AFDN, DDR1, RSF1, MARK4, SLC4A5, WASHC1, DCAF6, CLSTN1, LRRC2, CCDC191, CBARP, BRD4, TM4SF1, RSRC2, NCOA7, TSC22D1, CREBRF, DOHH, TAMM41, PPME1, ZNF550, TTC39C, NBPF26, ENTREP1,
PDE8A, LRP10, POLM, CCDC146, NAPB, CFAP70, SEC14L2, INSR, C1orf50, PTPN9, AKIP1, FASTKD4, TMEM134, ARHGEF18, SKIC3, TENT2, DSTYK, FBXW4, LTBR, NAGLU, CC2D1B, AOC2, CCDC142, TBC1D23, TRPM7,
DGKD, TPRA1, ATG2A, RPL3, NAA16, WDR11, GFER, AARSD1, EDEM2, SLX4IP, MAP4K5, NPIPB11, XKRX, ALS2, SIK3, PLCD1, WDR45, KLHL24, ABHD4, FLRT2, ASB1, TARBP1, NAA25, OSMR, SLC33A1,
NCOA3, MYEOV, SPOCK2, TTC19, SCO2, LRRC37B, AMIGO3, RPS9, SCYL3, PPP4R3A, IGF1R, EEA1, KRCC1, GPHRA, ZBTB38, WDR26, CARS1, CAMSAP1, UBTF, ZNF202, RELCH, EHHADH, RAD52, EPS8L1, GPRC5B,
TBCK, TNPO2, RBM4, ARHGEF10L, WDR81, NUP214, NBPF11, ECPAS, PIBF1, WDR48, COG1, CCDC136, WASHC5, CITED2, KLC4, CSPG4, ZNF268, VWA1, PRPF40B, SLC38A1, HEATR5A, OFD1, ITPR3, ZNF616, MMP12,
CIRSR, NPRL2, EXOC2, MCAM, OSGIN1, RIOK3, RXRB, TG, HIVEP1, URB1, SERAC1, MADD, PTPRE, ZKSCAN5, VPS8, FBXO7, TANC1, TAF1, AOC3, ENTPD5, ZFYVE26, KLHDC10, INPP5F, TYR, PATL1,
NT5C, DEPDC7, UVRAG, PTPRH, PTPRM, TRIP11, RBSN, DDX60L, STAT5A, DNAJC13, DMTN, PYGB, PIGT, MXI1, NEURL4, SP140L, METTL22, PIGG, SGTB, MIA3, GABARAPL1, WIPI1, SARS1, ZFAND3, SETDB2,
DDX42, STX1A, METTL25B, FBXW8, TPT1, YTHDC1

Down-regulated or lower (1645):
AAMP, ABCE1, ABCF1, ABHD10, ABHD2, ABI2, ABR, ABT1, ACAA2, ACAD9, ACADSB, ACLY, ACOT7, ACSS1, ACTL6A, ACTN4, ACTR1A, ACTR2, ACTR3, ADAM23, ADAR, ADAT1, ADCY8, ADH5, ADI1,
ADISSP, ADNP2, AGK, AGPAT1, AGPAT5, AHCY, AHSA1, AIF1L, AIFM1, AK1, AK2, AK3, AK4, AKAP12, AKIRIN1, AKR1B1, AKR1B10, AKR7A2, AKT2, ALAS1, ALDH18A1, ALDH1B1, ALDOC, ALYREF, ANAPC15,
ANAPC5, ANKRD11, ANKRD40, ANKRD44, ANKRD52, ANLN, ANP32A, ANP32E, ANXA1, ANXA6, AP1B1, AP1S2, AP1S3, AP2A1, AP2M1, AP2S1, APEX2, APH1A, API5, APMAP, APOBEC3B, APOBEC3C, APOLD1, APPL1, ARF1,
ARF3, ARF4, ARF6, ARHGAP11A, ARHGAP18, ARHGAP39, ARHGDIA, ARHGEF10, ARL13B, ARL2BP, ARL5B, ARL6IP1, ARL6IP4, ARL6IP6, ARLN, ARMC6, ARMCX3, ARMCX5, ARPC1A, ARPC1B, ARPC2, ARPC3, ARPC5, ARPC5L, ARPIN-AP3S2,
ARPP19, ARRB2, ARTN, ASAH1, ASB13, ASDURF, ASF1B, ASPH, ATAD2, ATAD3A, ATF6B, ATG3, ATP1B1, ATP1B3, ATP5F1A, ATP5F1B, ATP5F1C, ATP5IF1, ATP5MC1, ATP5MC3, ATP5MG, ATP5MK, ATP5PB, ATP5PD, ATP5PF,
ATP5PO, ATP6V1A, ATP6V1B2, ATP6V1C1, ATP6V1E1, ATXN10, AURKA, AURKAIP1, AURKB, B3GLCT, B4GALT5, B4GALT6, B4GAT1, BANF1, BAX, BCCIP, BCHE, BCL7C, BDH1, BEX3, BHLHE40, BIN3, BIRC5, BLOC1S6, BNIP2,
BNIP3, BNIP3L, BOLA3, BPNT2, BRCA1, BRI3BP, BRIP1, BRIX1, BRK1, BRMS1L, BRSK1, BTF3L4, BTG3, BUB1, BUB3, BZW1, C11orf24, C11orf58, C12orf75, C17orf58, C18orf54, C1QBP, C4orf46, C5orf24, CABLES2,
CACYBP, CALD1, CALM1, CALM2, CALM3, CALR, CALU, CAND1, CAPZA1, CAPZB, CAVIN1, CBFB, CBR1, CBR3, CBX1, CBX3, CCDC124, CCDC34, CCDC47, CCDC59, CCDC85C, CCDC86, CCL28, CCM2, CCNA2,
CCNB1, CCNB2, CCNC, CCND3, CCNE1, CCNE2, CCP110, CCSAP, CCT2, CCT3, CCT4, CCT5, CCT6A, CCT7, CCT8, CD164, CD63, CD82, CD99L2, CDC20, CDC25A, CDC45, CDC50A, CDC6, CDC7,
CDCA4, CDCA5, CDCA7L, CDCA8, CDH2, CDIP1, CDK1, CDK12, CDK2, CDK2AP1, CDK4, CDK6, CDKN2C, CDKN2D, CDKN3, CEBPZOS, CENPK, CENPO, CENPU, CENPW, CENPX, CEP170, CEP41, CEP55, CEP78,
CERK, CERS6, CFAP20, CFAP298, CGN, CHAF1A, CHCHD2, CHCHD3, CHEK1, CHML, CHMP1A, CHPF2, CHST6, CHUK, CIAO2A, CIAPIN1, CIP2A, CISD2, CKAP2, CKAP4, CKAP5, CKLF, CKS1B, CKS2, CLCN3,
CLIC1, CLNS1A, CLPB, CLSPN, CLSTN1, CLTB, CLTC, CMC2, CMPK1, CMSS1, CMTM6, CNN3, CNOT9, CNPY2, COA3, COA4, COL18A1, COL4A2, COL5A1, COMMD2, COMMD4, COMMD9, COPB2, COPRS, COPS3,
COPS6, COPS8, COPZ1, COQ2, COQ3, CORO1C, CORO7-PAM16, COTL1, COX11, COX20, COX4I1, COX5A, COX5B, COX6A1, COX6B1, COX7A2, COX7B, COX7C, COX8A, COXFA4, CPNE3, CPOX, CPSF6, CPSF7, CREB5,
CREG1, CREM, CRY1, CSDE1, CSE1L, CSK, CSRP1, CSTF2, CTDSPL, CTNNB1, CTPS1, CTTN, CUEDC2, CUTA, CYB5B, CYBA, CYCS, CYFIP1, CYFIP2, CYRIB, DAZAP2, DBF4, DBI, DBR1, DCAF13,
DCAF16, DCAF7, DCK, DCLRE1A, DCLRE1B, DCPH1, DCT, DCTN1, DCTN3, DCTPP1, DCXR, DDIAS, DDIT4, DDX1, DDX18, DDX19A, DDX23, DDX3X, DEGS1, DEK, DENR, DEPDC1, DEPDC1B, DERL1, DESI2,
DFFA, DHCR24, DHCR7, DHFR, DIAPH3, DKC1, DNAJA1, DNAJC10, DNAJC15, DNAJC5, DNAJC8, DNAJC9, DNMT1, DNTTIP2, DONSON, DPF1, DPM3, DPY19L1, DPYSL3, DR1, DSCC1, DSN1, DTL, DTWD2, DTYMK,
DUT, DYNC1I1, DYNC2I2, DYNLL1, DYNLL2, DYNLT3, E2F1, E2F2, E2F3, E2F7, E2F8, EBNA1BP2, EBPL, ECH1, ECHDC1, ECHS1, ECI1, ECT2, EEF1E1, EEFSEC, EEIG2, EFCAB14, EFHD2, EFR3B, EFTUD2,
EGLN1, EHMT2, EI24, EID1, EID2, EIF1AX, EIF2AK2, EIF4A1, EIF4A3, EIF4E, EIF4EBP1, EIF4EBP2, EIF4G1, EIF4G2, EIF4H, EIF5AL1, EIF5B, EIPR1, ELAVL1, ELF4, ELOC, ELOVL5, ELOVL6, EMB, EMC4,
EML4, EMP2, ENC1, ENG, ENO1, ENO2, ENSA, ENY2, EPB41L2, EPB41L3, EPHA3, EPN1, ERAL1, ERG28, ERGIC1, ERH, ERI3, ERLIN1, ERO1A, ESCO2, ESD, ETF1, ETFA, ETFB, EXOSC2,
EXOSC8, EXOSC9, EXTL2, FAABTP, FABP5, FAM111A, FAM111B, FAM162A, FAM168A, FAM168B, FAM177A1, FAM199X, FAM20C, FAM217B, FANCA, FANCG, FANCI, FARP1, FARSA, FARSB, FASN, FBXO5, FCMR, FDFT1, FDPS,
FDX1, FEN1, FGFR1OP2, FHL2, FIGNL1, FKBP14, FKBP1A, FKBP3, FLNB, FLRT3, FOSL1, FOXM1, FOXRED2, FSTL1, FZD6, G3BP1, G3BP2, GABARAPL2, GADD45GIP1, GALNT2, GANAB, GAPDH, GART, GAS2L1, GAS2L3,
GAS7, GASK1B, GCH1, GCSH, GDF11, GDI2, GFM1, GFPT1, GGA2, GGCT, GGH, GHITM, GINS1, GINS2, GINS3, GINS4, GIPC1, GLB1L2, GLO1, GLRX5, GLT8D1, GLTP, GM2A, GMDS, GMNN,
GMPS, GNA12, GNAI2, GNAI3, GNAO1, GNB1, GNB1L, GNB4, GNB5, GNG10, GNG12, GNL1, GNPDA1, GNPNAT1, GOLM1, GOLM2, GOLT1A, GON7, GORASP2, GOT2, GPATCH4, GPC1, GPD1L, GPD2, GPM6B,
GPN3, GPNMB, GPR180, GPR85, GRB10, GRB2, GRWD1, GSN, GSR, GSTP1, GTF2A2, GTF2I, GTF3A, GTF3C6, GTSE1, GXYLT1, GYPC, H2AX, H2AZ1, H2AZ2, H3-3B, HADH, HAPSTR1, HAT1, HCCS,
HDAC1, HDAC2, HDAC4, HDGFL2, HDGFL3, HDLBP, HELLS, HEXB, HIGD1A, HILPDA, HINT1, HIRIP3, HLTF, HMCES, HMGB1, HMGB2, HMGB3, HMGCS1, HMGN1, HMGN2, HMGN3, HNRNPA0, HNRNPA3, HNRNPAB, HNRNPC,
HNRNPD, HNRNPF, HNRNPH2, HNRNPK, HNRNPR, HNRNPU, HNRNPUL1, HNRNPUL2, HOOK2, HPCAL1, HPRT1, HS2ST1, HSBP1, HSD17B10, HSP90AA1, HSPA14, HSPA4, HSPA4L, HSPA9, HSPBP1, HSPD1, HSPE1, HTATSF1, IARS2, ICMT,
ID2, IDH1, IDH2, IDH3A, IDI1, IER3IP1, IFI16, IFT25, IGF2BP2, IGSF8, IL1RAP, ILF2, IMPA2, IMPDH2, INSIG2, IPO9, IRAK1, ISOC1, ITGB1, ITGB3BP, ITM2A, ITM2B, ITPK1, ITPKA, JADE1,
JPT1, JPT2, JTB, KANK2, KANSL1, KAZN, KBTBD6, KCNAB2, KCNH8, KCTD20, KDELR2, KDELR3, KDM1A, KHK, KHSRP, KIAA0513, KIAA0930, KIF11, KIF1C, KIF20A, KIF20B, KIF22, KIF2A, KIF2C, KIF4A,
KIF5B, KIFBP, KIFC1, KIRREL1, KITLG, KLHL5, KLHL8, KNSTRN, KPNA2, KPNA3, KPNB1, KRR1, KRT10, LAGE3, LAMP2, LAMTOR1, LAMTOR5, LANCL1, LAPTM4B, LARP1, LARP4, LASP1, LBR, LDHA, LDHB,
LDHD, LDLR, LIMA1, LIMK1, LLPH, LMBR1, LMNB1, LMNB2, LNPK, LOC112694756, LPCAT1, LRP11, LRP12, LRP5, LRP8, LRRC59, LRRC8B, LRRFIP1, LSM10, LSM12, LSM3, LSM4, LSM5, LUM, LYAR,
LYPLA1, LYRM1, LYRM2, LYRM7, MACROH2A1, MAD2L1, MAGED1, MAGOHB, MAP2K1, MAP2K2, MAP2K6, MAP4, MAPK1IP1L, MAPK6, MAPKAP1, MAPRE1, MAPRE2, MAPRE3, MARCKSL1, MATN2, MAVS, MBNL1, MCCC2, MCM10, MCM3,
MCM4, MCM5, MCM6, MCM7, MCM8, MCMBP, MDH1, MDH2, MEA1, MELK, METTL21A, MEX3C, MFAP1, MFN2, MFSD2A, MGAT5B, MGLL, MGMT, MICALL2, MICOS10, MICU1, MIEN1, MIS18A, MITF, MKI67,
MLEC, MLF2, MLXIPL, MMP24OS, MMP8, MOB1A, MOCS2, MOGS, MORF4L1, MORF4L2, MPC2, MPDU1, MPG, MPLKIP, MPP2, MPRIP, MRFAP1, MRPL12, MRPL15, MRPL17, MRPL19, MRPL24, MRPL3, MRPL30, MRPL35,
MRPL41, MRPL48, MRPL50, MRPL52, MRPL57, MRPL58, MRPS16, MRPS18C, MRPS22, MRPS23, MRPS24, MRPS26, MRPS30, MRPS7, MRTFB, MRTO4, MSANTD3, MSH2, MSH6, MSI2, MTCH1, MTCH2, MTFP1, MTHFD1, MTHFD2,
MTPN, MUSK, MXD3, MYBL1, MYBL2, MYCBP, MYH9, MYL12A, MYL12B, MYL6, MYO1B, MYPOP, MZT1, MZT2B, NAA15, NAA50, NABP2, NACC1, NACC2, NAP1L1, NAP1L4, NAP1L5, NARS1, NASP, NAT10,
NAT14, NCALD, NCAPG, NCAPG2, NCAPH, NCAPH2, NCOA5, NCS1, NDC1, NDRG3, NDUFA1, NDUFA12, NDUFA8, NDUFA9, NDUFAF3, NDUFAF8, NDUFB1, NDUFB10, NDUFB11, NDUFB4, NDUFB8, NDUFB9, NDUFC2, NDUFS5, NDUFS6,
NDUFV2, NECTIN1, NEDD1, NEDD4L, NEDD9, NEK2, NEMP1, NES, NETO2, NFATC2IP, NFATC3, NHERF1, NHP2, NID1, NIF3L1, NIFK, NME1, NME2, NOL11, NOL7, NOLC1, NONO, NOP10, NPLOC4, NPM1,
NPM3, NPPC, NPR2, NPTX2, NQO1, NRAS, NREP, NRM, NRP2, NRSN2, NSD2, NSMCE3, NT5DC2, NTHL1, NUCKS1, NUDC, NUDT15, NUDT21, NUDT5, NUF2, NUP188, NUP210, NUP43, NUP58, NUP62,
NUS1, NUSAP1, NUTF2, OAF, OAS3, OAT, OAZ2, OGFRL1, OIP5, OLFM1, OPA3, ORC6, OSBPL5, OSBPL8, OSTC, OSTM1, P4HA1, PA2G4, PABIR1, PABIR2, PABPN1, PAICS, PAK4, PALLD, PALM2AKAP2,
PAPOLA, PARD6G, PARK7, PARP1, PARP2, PAWR, PBK, PCDH18, PCDHB11, PCDHGC3, PCLAF, PCNA, PDAP1, PDCD5, PDCD6, PDCL3, PDF, PDHB, PDIA4, PDIA6, PDK3, PDPK1, PDXP, PDZD2, PEBP1,
PEG10, PEMT, PEPD, PERP, PET117, PEX11B, PEX14, PFDN2, PFKM, PFKP, PFN1, PFN2, PGAM4, PGK1, PGM1, PGRMC1, PHB1, PHF10, PHF6, PHF7, PHGDH, PHTF2, PI15, PI4KB, PIEZO1,
PIGK, PIGU, PIMREG, PITPNA, PKM, PKMYT1, PKN1, PLAAT3, PLAT, PLBD2, PLEKHB1, PLEKHB2, PLK1, PLK4, PLOD1, PLOD2, PLPPR2, PLS3, PLSCR1, PMAIP1, PMP2, PMPCA, PMVK, PNO1, POC1A,
PODXL2, POGK, POGLUT3, POLD1, POLD2, POLD3, POLDIP2, POLE2, POLE3, POLE4, POLR1A, POLR1B, POLR2J, POLR2K, POLR2L, POLR3G, POLR3K, POM121, POMGNT1, POMP, PON2, POP5, POP7, POTEF, POU3F2,
PPA1, PPA2, PPIA, PPIF, PPIL1, PPM1F, PPM1G, PPP1CA, PPP1CB, PPP1CC, PPP1R14B, PPP2CA, PPP2R5C, PPP4C, PPP5C, PPT1, PPY, PRADC1, PRC1, PRDX1, PRDX2, PRDX3, PRDX5, PREB, PRELID3B,
PREPL, PRG2, PRIM1, PRKAR1B, PRKAR2A, PRKAR2B, PRKCA, PRNP, PRPF31, PRPF38A, PRPF38B, PRPS1L1, PRPSAP1, PRR11, PRR13, PRRC2A, PRXL2A, PRXL2B, PSAT1, PSIP1, PSKH1, PSMA1, PSMA2, PSMA3, PSMA4,
PSMA5, PSMA7, PSMB1, PSMB2, PSMB3, PSMB4, PSMB5, PSMB6, PSMB7, PSMC2, PSMC3, PSMC4, PSMC5, PSMD1, PSMD10, PSMD12, PSMD14, PSMD2, PSMD4, PSMD5, PSME3, PSMG1, PSRC1, PTDSS1, PTGES3,
PTGFRN, PTMA, PTPMT1, PTPN1, PTPN11, PTPRA, PTPRJ, PTTG1, PUDP, PURA, PYCR3, QKI, RAB11A, RAB11FIP3, RAB14, RAB15, RAB1A, RAB1B, RAB20, RAB33B, RAB35, RAB5C, RAB5IF, RAB8A, RAB8B,
RABEP2, RABIF, RACGAP1, RAD21, RAD23A, RAD23B, RAD51, RAD51AP1, RAD54L, RAI1, RAI14, RAN, RANBP1, RASSF3, RAVER1, RB1, RBBP4, RBBP7, RBM12, RBM38, RBM42, RBM8A, RBPJ, RBX1, RCAN1,
RCAN2, RCC1, RCC2, RECQL4, RFC2, RFC3, RFC4, RFC5, RFLNB, RFXAP, RHOA, RHOQ, RMDN3, RMI1, RMI2, RNASE1, RNASE12, RNASEH2A, RNF103-CHMP3, RNF11, RNF145, RNF4, ROMO1, RPA3, RPF2,
RPL26L1, RPL35, RPL6, RPL7A, RPL7L1, RPN1, RPP25, RPP30, RPS2, RPS26, RPS27L, RPSA, RPTOR, RRAD, RRAGA, RRM1, RRM2, RRP36, RRS1, RSAD1, RSU1, RTCB, RTF2, RTL8C, RTN3,
RTRAF, RUSC1, RUVBL1, RUVBL2, S100A10, S100A11, S100B, SAC3D1, SACK1D, SAE1, SAP130, SAP18, SAPCD2, SAR1A, SCAMP4, SCARB1, SCD5, SCFD2, SCGB1D1, SCOC, SDC3, SDC4, SDCBP, SDHA, SDHAF3,
SDHC, SEC13, SEC14L3, SEC22B, SEC61A1, SEC61G, SELENOF, SELENOT, SENP3, SEPTIN10, SEPTIN11, SEPTIN2, SEPTIN6, SEPTIN7, SEPTIN8, SEPTIN9, SERBP1, SET, SF3A1, SF3B2, SF3B6, SFXN1, SGO1, SGO2, SH2B3,
SH3BGRL, SH3GL1, SH3KBP1, SHCBP1, SHROOM2, SHTN1, SIGMAR1, SIRPA, SKA1, SKA2, SKA3, SLBP, SLC16A1, SLC16A3, SLC16A7, SLC24A5, SLC25A10, SLC25A11, SLC25A15, SLC25A19, SLC25A21, SLC25A3, SLC25A30, SLC25A37, SLC25A4,
SLC25A5, SLC2A1, SLC31A1, SLC35A4, SLC35B2, SLC35B4, SLC38A10, SLC39A1, SLC39A11, SLC39A8, SLC43A3, SLC45A2, SLC45A3, SLC5A4, SLC7A5, SLIRP, SLITRK5, SMAP2, SMARCA4, SMARCA5, SMARCC2, SMARCD2, SMARCE1, SMC1A, SMC3,
SMIM10, SMIM12, SMIM15, SMIM44, SMYD2, SNCA, SND1, SNN, SNRNP200, SNRNP25, SNRPA, SNRPB, SNRPB2, SNRPC, SNRPD2, SNRPD3, SNRPE, SNRPF, SNRPG, SNTB1, SNU13, SNX12, SNX24, SOAT1, SOAT2,
SORD, SORT1, SOX2, SPAG5, SPAG7, SPARC, SPC24, SPC25, SPCS2, SPDL1, SPG21, SPIN4, SPPL2A, SPRYD7, SPTSSA, SRD5A3, SRF, SRI, SRMS, SRP14, SRP72, SRP9, SRPK1, SRPRA, SRSF1,
SRSF9, SSB, SSBP1, SSBP3, SSBP4, SSR1, SSR3, SSRP1, SSU72, SSX2IP, ST3GAL2, STARD4, STARD7, STAU1, STEAP3, STIP1, STK39, STMN1, STMP1, STOM, STOML2, STRADB, STT3A, STX3, STX6,
STXBP1, STXBP6, SUB1, SUCLG1, SUMO1, SUMO2, SUN1, SUPT16H, SUV39H1, SVIP, SYCP2, SYDE1, SYNCRIP, SYNJ2BP, SYPL1, SYTL2, SZRD1, TAC4, TACO1, TAF10, TAF5L, TAF9, TAFA5, TAGLN2, TAX1BP3,
TBC1D1, TBC1D24, TBC1D7, TBCA, TBCD, TCEAL6, TCEAL9, TCF19, TCHP, TCOF1, TCP1, TECR, TENT5A, TERF1, TEX2, TEX261, TEX30, TFAM, TFDP1, TFRC, THAP12, THAP4, THBS2, TICRR, TIMCC,
TIMELESS, TIMM17A, TIPIN, TK1, TLCD4, TMA7, TMBIM6, TMED2, TMED7, TMEM106B, TMEM106C, TMEM109, TMEM120B, TMEM123, TMEM132A, TMEM167A, TMEM181, TMEM203, TMEM229B, TMEM237, TMEM263, TMEM64, TMEM65, TMEM97, TMEM98,
TMPO, TMX1, TMX3, TMX4, TNFRSF19, TOMM40, TOMM5, TOP2A, TOPBP1, TP53, TPD52, TPGS2, TPI1, TPM1, TPM3, TPM4, TPX2, TRAF3, TRAM2, TRAPPC12, TRIM14, TRIM28, TRIP13, TRMT112, TROAP,
TRUB1, TSEN15, TSEN54, TSLIG3A, TSLIG3B, TSPAN3, TSPAN9, TSPO, TSPYL1, TSPYL4, TSR3, TTC1, TTF2, TTK, TTYH3, TUBA1A, TUBA1B, TUBA1C, TUBB, TUBB2A, TUBB4A, TUBB4B, TUBB6, TUBG1, TUBGCP5,
TUFM, TWSG1, TXLNA, TXN2, TXNDC12, TXNDC17, TXNDC5, TXNL4A, TYMS, UBB, UBC, UBE2C, UBE2D2, UBE2D3, UBE2E1, UBE2G2, UBE2K, UBE2L3, UBE2N, UBE2S, UBE2T, UBE2V1, UBE2V2, UBR7, UCHL5,
UGT8, UHRF1, UMAD1, UMPS, UNG, UQCR10, UQCRC1, UQCRC2, UQCRFS1, UQCRH, UQCRQ, URM1, USB1, USP1, USP14, UXT, VAC14, VAV2, VBP1, VCF1, VDAC1, VDAC3, VKORC1, VLDLR, VOPP1,
VPS35, VPS4A, VPS72, VRK1, VTA1, VTI1B, WBP11, WDR1, WDR54, WDR76, WDR77, WDR82, WDR83OS, WDTC1, WIPF1, WLS, WSB2, WTAP, XRCC2, XRCC5, XRCC6, XTBD1, YBX1, YIF1B, YIPF6,
YWHAB, YWHAE, YWHAG, YWHAH, YWHAQ, YWHAZ, ZBTB18, ZC3HAV1L, ZCCHC17, ZFP91, ZHX3, ZNF207, ZNF248, ZNF367, ZNF428, ZNF664, ZNF770, ZRANB2, ZWILCH, ZWINT
